Gene list: POP1
Species: Homo sapiens
Database: Harmonizome dataset CM4AI KOLF21J CRISPRi Gene Perturbation Atlas
Description: processing of precursor 1, ribonuclease P/MRP subunit (S. cerevisiae). This gene encodes the protein subunit of two different small nucleolar ribonucleoprotein complexes: the endoribonuclease for mitochondrial RNA processing complex and the ribonuclease P complex. The encoded protein is a ribonuclease that localizes to the nucleus and functions in pre-RNA processing. This protein is also an autoantigen in patients suffering from connective tissue diseases. Alternative splicing results in multiple transcript variants. [provided by RefSeq, Mar 2009] (NCBI Entrez Gene Database, 10940)
Set type: gene perturbation
Association: gene-gene perturbation associations by differential expression of gene A following perturbation of gene B
Measurement: gene expression by RNA-seq

Increased expression (72):
- COLEC12 (collectin subfamily member 12)
- RHOJ (ras homolog family member J)
- DCC (DCC netrin 1 receptor)
- RCAN1 (regulator of calcineurin 1)
- KATNB1 (katanin regulatory subunit B1)
- MATR3 (matrin 3)
- ZBTB41 (zinc finger and BTB domain containing 41)
- EBF1 (EBF transcription factor 1)
- ZDHHC1 (zDHHC palmitoyltransferase 1)
- OSGIN2 (oxidative stress induced growth inhibitor family member 2)
- PGBD1 (piggyBac transposable element derived 1)
- PTP4A3 (protein tyrosine phosphatase 4A3)
- MIER3 (MIER family member 3)
- ROBO3 (roundabout guidance receptor 3)
- PYROXD1 (pyridine nucleotide-disulphide oxidoreductase domain 1)
- ZCCHC10 (zinc finger CCHC-type containing 10)
- GLRA2 (glycine receptor alpha 2)
- HEATR4 (HEAT repeat containing 4)
- RSPO4 (R-spondin 4)
- RPS21-DT (RPS21 divergent transcript)
- STK40 (serine/threonine kinase 40)
- LTBP3 (latent transforming growth factor beta binding protein 3)
- ETFRF1 (electron transfer flavoprotein regulatory factor 1)
- PDE4B (phosphodiesterase 4B)
- CLDN12 (claudin 12)
- EMILIN2 (elastin microfibril interfacer 2)
- BAALC (BAALC binder of MAP3K1 and KLF4)
- STPG1 (sperm tail PG-rich repeat containing 1)
- ZNF862 (zinc finger protein 862)
- EARS2 (glutamyl-tRNA synthetase 2, mitochondrial)
- DEPDC1 (DEP domain containing 1)
- FNTB (farnesyltransferase, CAAX box, subunit beta)
- SNX25 (sorting nexin 25)
- LRWD1 (leucine rich repeats and WD repeat domain containing 1)
- MTARC2 (mitochondrial amidoxime reducing component 2)
- NHERF2 (NHERF family PDZ scaffold protein 2)
- PCDH15 (protocadherin related 15)
- ZNF292 (zinc finger protein 292)
- TIMP4 (TIMP metallopeptidase inhibitor 4)
- BABAM1 (BRISC and BRCA1 A complex member 1)
- TAC4 (tachykinin precursor 4)
- JAK2 (Janus kinase 2)
- KLHDC9 (kelch domain containing 9)
- RNF19A (ring finger protein 19A, RBR E3 ubiquitin protein ligase)
- ERAP1 (endoplasmic reticulum aminopeptidase 1)
- LRRK1 (leucine rich repeat kinase 1)
- SLC35E4 (solute carrier family 35 member E4)
- SFXN4 (sideroflexin 4)
- CDKN2AIP (CDKN2A interacting protein)
- MFAP3L (microfibril associated protein 3 like)
- TAP2 (transporter 2, ATP binding cassette subfamily B member)
- ZNF415 (zinc finger protein 415)
- CHST15 (carbohydrate sulfotransferase 15)
- SAXO2 (stabilizer of axonemal microtubules 2)
- DOCK8 (dedicator of cytokinesis 8)
- FOXP2 (forkhead box P2)
- BCL10 (BCL10 immune signaling adaptor)
- DPYSL5 (dihydropyrimidinase like 5)
- MPP7 (MAGUK p55 scaffold protein 7)
- DMWD (DM1 locus, WD repeat containing)
- OGFOD1 (2-oxoglutarate and iron dependent oxygenase domain containing 1)
- RNF166 (ring finger protein 166)
- TMEM163 (transmembrane protein 163)
- ADAM28 (ADAM metallopeptidase domain 28)
- C10orf143 (chromosome 10 open reading frame 143)
- CLK4 (CDC like kinase 4)
- C1orf115 (chromosome 1 open reading frame 115)
- CAPN2 (calpain 2)
- IQCK (IQ motif containing K)
- EGF (epidermal growth factor)
- SETMAR (SET and mariner transposase domain methyltransferase)
- BCO2 (beta-carotene oxygenase 2)

Decreased expression (38):
ENTREP1 KIF20A PRKD2 XTBD1 GIPC1 TTLL4 MARVELD1 ARL14EP OBSL1 SLC12A9 DMGDH VIPAS39 TANC1 SETDB2 GLB1 FAM228B NDC80 ZNF585A APOBEC3C RPS6KA6 LRSAM1 MTRF1 TK1 SYT2 VPS35L
DUSP23 IL4R ATL1 UAP1 TPH2 WSCD1 ZNF507 EDEM3 WBP1 MGAT1 PIGBOS1 AKIRIN1 GLG1
